Organism: Mus musculus
Source: Enrichr library RNAseq Automatic GEO Signatures Mouse
Set type: genes differentially expressed between conditions of a GEO RNA-seq study

Up-regulated or higher (250):
Efcab10 Fbln1 Gpm6a Penk Lbp Itm2c Aebp1 Egfr Matn2 Niban2 Fmo3 Opn3 Ezr Evc2 Cd209b Atp6v0e2 Ildr2 Tshr C6 Sulf1 Rbms3 Chrd Prss23 Hpgd Fbln2
Serpina3c Mst1r Bicc1 Sbsn Pam Lhfpl2 Rspo1 Galnt10 Trf A4galt Atp2a3 Mroh2a C4b Psat1 Gsn Fgf2 Col6a5 Ctsh Slco2b1 Dpp4 Alx1 Tmem119 Smpd3 Fmo2 Mmp12
C1ra Pdlim1 Tcaf1 Ttc39c Ifi204 Adgrd1 Icam1 Serpinb8 Chst1 Galns Hmgcs2 Slc7a10 Fcgr3 Mdfic2 Cd84 Myrf Tmem154 Emilin2 Agt Alox15 Aldh1a2 Cmklr1 Olfml1 Adam23 Tspan5
Gas6 Rnasel C1s1 Cybb Plvap Fbln5 Scrn1 Plagl1 Cfb Prr16 Fcna Tmem43 Efemp1 Clec10a Maf Litaf Ms4a4d Eln Alkal2 Akr1c13 Chst4 Bmp4 Gdf10 Dock2 Dse
Plat Podn Serpina3n Fam114a1 Mxra8 RP24-560O24.2 Tmem176b Sema3f Ccdc80 Rhbdl1 C2 Gpt2 Cpne2 Cyp2e1 Aqp5 Ddr1 Upk3b Vegfd Arhgap30 Aldh1a3 Ehd4 Clmp Cftr Bgn Fam110c
Nid2 Ptch2 Wt1 Isl1 Gabra3 Vmn1r-ps128 Muc16 Axl Fmod Syk Sema3c Fam174b Ugt1a6a Krt19 Col14a1 Atp2b4 Ar Cachd1 Thbd Gstt3 Anpep LHFP Lrrn4cl Tagln2 Trim29
Mmp14 Cd209f Mgp Pdk3 Scn3b B2m Alcam Abat Upk1b Tfpi Kcnj15 Nkd1 Col15a1 Apbb1ip Col18a1 Fcgr2b Dennd2a Col6a1 Crip1 Gata6 Dock11 Sash3 Morc4 Gsta3 Serpinb6b
Rab31 Hacd4 Cp Rad50 Pdzrn3 Slc25a24 Tmem176a Slc43a3 Stk26 Rnase4 Rnf112 Atp6v0d2 Nxpe5 Emp1 Fads3 Mcam Wfdc2 Igfbp4 Flrt2 Pkhd1l1 Frmd4b Lcp2 Hand2 Fgf1 Igf1
Plxnb2 Ccl21a Zfp503 Ptafr Rasa3 Fn1 Man2b1 Vsir Dcn Timp2 Dstn Spock2 Aldh1a1 Dpysl3 P4hb Bnc1 Ccnd2 Tcf21 Osr1 Slit3 Smo Cyp2s1 Gpat3 Scara5 Jpt2
Ctsc Emp2 Colec12 Sult1e1 Hs3st1 Lrrc4c Hoxc8 Msln App Crb2 Cd9 Qsox1 Cdc42ep3 Rcn1 Cotl1 Csf1r Sdc1 Ugt1a7c Cers4 Nbl1 Boc Ggt5 Anxa1 Slc16a12 Ighm

Down-regulated or lower (250):
Tmem38b, Cdkn1a, Kctd1, Pomgnt1, Ppara, H2-Q10, Klhl41, Atxn2, Ahcyl1, Fh1, Rgs2, Ndufs1, Perm1, Cacna1s, Sirt3, Myh1, Gm13341, Ttn, Gpd1, Ankrd23, Ciapin1, Tmem38a, Ucp1, Uqcrfs1, Idh3b,
Cmya5, Hadha, Mybpc2, Prelid3b, Gm13772, Itpka, Tspan18, Nrap, Suclg1, Scn4b, Tnnt3, Myh4, Zic1, Afg3l2, Tmem143, Ndufv1, Dmac2, Stard7, Oxnad1, Acadvl, Atad3a, Tmem233, Atp2a1, Immt, Pde4d,
Radil, Il15ra, Cox5a, Stradb, Pdk2, Ubqln4, Cdh2, Tob2, Plxna1, mt-Co2, Cs, Uqcrc1, Hpcal4, Tbrg4, Trim55, Lhx8, Ghitm, Ntrk3, Acta1, Otop1, Gm10762, Aco2, Lurap1, Gid4, Rtn4ip1,
Cpn2, Acss1, Echs1, Clic5, Isca1, Trim54, Slc25a20, Eef1a2, Pdha1, Xirp2, Zfhx4, Tars3, Fastkd1, Yipf7, Ckmt2, Rarb, Impa2, Chchd10, Qrsl1, Sdha, Pkn1, Entpd4b, Ndufa9, Pde4a, Cacng6,
Ca13, Cox7a1, Adtrp, Tbx15, Cox7b, Cerkl, Lrrc38, Mpc1, mt-Atp6, Mipep, Apoo, Gm13340, Ppif, Trmt2b, Ampd1, Pald1, Mrps2, Sucla2, Afg1l, Pyurf, Phospho1, Dlat, Slc24a3, Etfdh, Neb,
Myh2, Rgs7, Rorc, Pfkm, Kdg4, Uqcc1, Dld, Myot, Sdhd, Cpt1b, Lmod2, Cox8b, Dlst, Cox6a2, Fbxo40, Cidea, Pfkl, Coq6, Stac3, Hrc, Traf4, Eno3, Myh7, Aldh4a1, Rmnd1,
Slc25a35, Adra1a, Fitm1, Srl, Ybx2, Ryr1, S100b, Mab21l2, Ndrg3, Uqcrc2, Foxred1, Mims1, Ddo, Slc25a42, Gmpr, Adss1, Pim1, Mb, Letmd1, Tmem79, Mylk2, Ogdh, Atp5f1a, Actn2, Idh3a,
Sod2, Prkag2, Kcnk3, 3425401B19Rik, Gtf2ird1, Hdhd2, Ltbp2, Acadm, Rdh13, Ppp1r3b, Esrra, Cyth1, Trdn, Clstn3, Ndufs2, Tnni2, Rhot2, Mapt, Acaa2, Aifm1, Fabp3, Rnf152, mt-Nd3, Idh3g, Rmdn1,
Dagla, Hccs, Stom, Coq9, Lgr6, Ptgr3, Ak1, P2rx5, Hadhb, mt-Co3, Sbk1, Myoz1, Dnaja3, Mstn, Mfn1, Dglucy, Egln1, Cyc1, Mylpf, Pvalb, Cox10, Mtfp1, Lynx1, Shmt1, Tuba8,
Gm10053, Cycs, Atp5f1b, Oplah, Itpk1, Ank, Lyrm7, Tcap, Gm10032, Acadl, Cd274, Pygm, Tcim, Pm20d1, Itpr2, Ppargc1b, Pcca, Pgk1, Chchd3, Kng2, Entpd4, Coq8a, Plin5, Dhrs7c, Xrcc6

Gene list: Ago Hits-Clip Patterns Visceral GSE142677 1
Study: GSE142677
